# Supplemental, PMC3698928 (Tablesupplemental)

Organism: Homo sapiens
Source: Enrichr library Table Mining of CRISPR Studies
Set type: hits from tables of published CRISPR screens

Genes (75):
PURB, TRIM25, PKN1, DHH, DUS1L, DCK, LARS1, PURA, SLC25A1, CXCL9, GATB, NFS1, SPAG9, PRKG1, TRMU, SERPINA2, ISCU, CNDP2, OGG1, TKT, RRF, KLK4, HPT, PMI, RBFA,
ASPS, CLPB, PHKA2, SERS, SUFU, CUTC, ASNS, RPE, PDHA1, ADK, HPRT1, FNTA, SSB, PDF, PAX3, UPP, UTP25, LDHA, WNK3, GNAS, TPO, MRPL36, RPS6KA3, OPN1MW, CDD,
DERA, PTH, GRPEL1, PNP, POLA1, HEMK2, PDHB, PDP1, PITPNM1, CSD, BEX3, GLK, PARC, GATC, DYM, RAD51, DNAJB6, MAN2B1, RELA, PROS1, PTA, POLK, DGKA, FUS, UNG

Study: PMC3698928
